Organism: Homo sapiens
Source: Enrichr library LINCS L1000 Chem Pert
Set type: genes differentially expressed after treatment with a drug or compound
Resource: https://clue.io/

Up-regulated or higher (36):
ACKR3, ALDOC, ASAP2, BASP1, BHLHE40, CBR3, CCL5, CEACAM7, ENO2, EPHA3, ETV5, FBLN1, FGFR3, FZD5, GPNMB, IL13RA2, LGALS1, LMO4, LRP4, MECOM, MEIS1, MMP12, NIBAN1, NRG1, OLFM4,
PHGDH, PNMA2, PSAT1, PSPH, PYGL, SLC5A6, SQSTM1, SRGN, TIAM1, TNFSF10, VIM

Down-regulated or lower (42):
LXN, CAPN1, FILIP1L, LOC100272216, TCL1A, IGFBP5, CREB3L2, AGR2, ALDH1A1, EGR1, KRT19, SPDEF, SCGB2A2, ANPEP, RBKS, MAN1A1, CYFIP2, GSTT1, ZNF91, XBP1, TPM4, COBL, NTS, SELENOP, AREG,
CILP, HOXB2, SFRP1, CRYAB, TNFRSF11B, DPP4, TXNIP, LAMB1, SLC1A1, TNFAIP6, MYO5C, PLAGL1, AZGP1, HOXC6, CYB5A, TYMS, EGR3

Set: LJP005 SKBR3 24H-SB590885-10
